# GATA6 KO MOUSE GSE52317 CREEDSID GENE 357 DOWN

Organism: Mus musculus (genes given as human orthologs)
Source: ChEA3 benchmark signatures
Content: genes that go down after a single transcription factor is knocked out, knocked down or overexpressed (GEO study)

Genes (208):
OCIAD2, EFNB3, GSTP1, SLC47A1, HMGCS2, ZC3H6, ACOT1, TFDP2, ZMAT4, FGF14, TANGO6, POLR3G, RASL10A, SRGAP1, ASB15, GSTM2, GPR158, PCDHB12, FAH, MT2A, KLHL38, PLEKHF1, EMP2, LCN2, ZFP30,
MOV10L1, NT5DC3, LAMA5, STK39, PEX11A, PRR33, KCND2, RNASE1, EGF, PM20D1, SLC15A2, NINJ1, HP, SH2D4A, MRPL20, NT5C1A, STC2, RHD, PTCHD3, DHX57, PLA2G5, MTTP, AUH, PTGDS, ABCA12,
MRPS25, SNRPE, TMEM144, PLEKHA7, FKBP5, LRTM1, ESCO1, SFXN4, BAMBI, CNKSR3, MMP12, PPIL1, TST, RNLS, MYLIP, CCN4, WNK2, LAD1, ABCD2, SLC4A3, LYPLAL1, GPT, CENPF, MRPL15, ABRACL,
PRSS55, PIK3R1, HHATL, MRAP, SMIM5, RPLP1, RUMY1, NLRP10, UCP3, MIR202, SDHC, AMY1A, RBP7, CRYGD, LAMB3, LEPR, MIR99A, PDK4, SLC46A2, LRRC15, BLVRB, RAB9A, TMPRSS13, BCAT2, CTLA4,
TNFAIP2, SCARNA17, RHNO1, CREG1, PDZRN3, RALGPS2, FIGN, KLHL7, CMBL, EPN3, ATP10D, TEKT5, NADK2, SEC31B, KCNV2, ABHD1, PNP, IL15, PFKFB1, IMPA2, TECRL, GDPD3, NT5DC2, SYNJ2, GCNT1,
SLC35F1, KLK1, SLC4A4, RIOK3, PAH, GEM, RBFOX1, ELOVL7, CUBN, ANGPT1, DDX59, NTN1, MIR216B, ACSS3, PRPS2, SCD5, FSTL4, SLC1A4, MPEG1, SNORA28, MAOB, PLBD1, GPR22, KCNE1, RAD51AP1,
GZMA, SCN4A, GABRG3, VWA3A, PSMA8, SUN3, COLEC12, CERS6, FIG4, SLC22A3, ACOT7, ADRA1A, PLSCR2, WASHC3, TTC12, KCNJ14, PARVG, GSTO2, PLA2G7, RTL3, NT5E, NPL, TRPM8, RNF122, ABHD2,
HEY2, D2HGDH, LGI1, CDK5RAP1, CMTM8, CDH20, CCDC122, RRAGD, CACNA1G, USH1C, WDFY1, PRUNE2, ETFBKMT, ECHDC1, SNORD87, KLHDC1, CSDC2, MIR409, ACSM5, DDX60, TAAR3P, SNORD104, ITPR2, ISYNA1, LMO7,
LCLAT1, LRRC69, PENK, PDE1C, GPR75, MEIG1, GNB3, INPP4B
